Gene set: CPC006 HT29 6H-ku 0060648 trihydrochloride-10.0
Species: Homo sapiens
Database: Enrichr library LINCS L1000 Chem Pert
Set type: genes differentially expressed after treatment with a drug or compound
Resource: https://clue.io/

Up-regulated or higher (154):
AAK1, ABI2, ABR, ADGRL4, ADH5, AHCYL2, AICDA, AIRIM, AK2, AKR1C2, ALMS1, APBB2, APIP, APOA1, APOE, APPBP2, APRT, AQP4, ARHGAP28, ARID1A, ARID5B, ATAD2, ATP6V0A1, AURKB, BAIAP2,
BAP1, BARX1, BAX, BCL7C, BIRC2, C1orf116, C1QA, C1QB, C5, CA12, CACNA1D, CACYBP, CALD1, CALU, CAMK2B, CAPN10, CAPN9, CBFA2T2, CBLL1, CCKBR, CCND2, CDO1, CDS2, CEP68, CFH,
CHRDL1, CIZ1, CLCN7, CLEC4A, CLPX, CLTA, CLU, CNKSR1, COL1A1, CPS1, CRISP1, CTAGE11P, CTTN, CUL4A, CXCL11, CYP2C9, DCAF11, DCLK1, DECR2, DHTKD1, DKFZP434A062, DLGAP2, DLGAP4, DNMT3L, DPT,
DSG2, DYRK2, EBP, EDA, EI24, ENSA, EPOR, ETV2, FAM182B, FAM53C, FBXO24, FGF23, FOXC2, GET3, GHR, GNAI3, GPER1, GRM8, GTF2F1, GTF2H2B, GTF2H3, GTF3C5, GULP1, H2BC4, HAUS5,
HFE, HIGD1B, HK1, HMOX2, HSPA1L, IFNGR1, INKA2, ITIH4, ITPR1, JUN, KCNQ1, KIR3DL1, LAMP2, LEPR, MEAK7, MFF, MIA2, MLEC, MSX1, MTHFD2, NAXD, NCR3, NFIB, NOTCH1, NOX4,
NPHS1, ODAD2, ODR4, P4HA2, PAGR1, PKP3, PLPBP, PNP, PPFIBP2, PPIA, RASL12, RETSAT, RSU1, SKP1, SLC19A4P, SMC1A, SORBS3, STX1A, SZRD1, TAF1A, TEDC2, THAP1, THEMIS2, TLCD3A, TWF2,
UCP3, VWA7, WWC2, XK

Down-regulated or lower (100):
ACHE ACOT7 ADAM12 AGFG2 AIP AKR1B1 AKR1C1 ALX3 AMH ARF1 ARHGAP25 ASMT ATP2B1 AURKA B3GALT1 B4GALT1 BAHCC1 BBIP1 CACNA1I CASP3 CBS CCDC15 CCL5 CD6 CDC42EP2
CDK5RAP3 CEP57 CHMP1B CISD1 CLIC3 CLPTM1 CNDP2 CNPY2 CROCC CYP1A1 DAXX DDIT4 DDT DMAC2L DPP6 DRAM1 DRC4 DTNA E2F3 EHD1 EHMT1 EIF1 EIF2B1 EPHB3 EPO
EPS8 FADS3 FAM149B1 FAM153A FASLG FBXO9 FEV FGFR2 FHL2 GABRE GAD1 GATA3 GBP1 GFER GINS3 GNAL GNG11 HAVCR1 HFE HLA-DRA IFNA2 INTS15 ITGA2B JMJD6 KLHL21
MACF1 MRPL19 MTCL1 NCK2 NIPSNAP2 NOS3 NPRL2 NRAS NUSAP1 OGFOD2 PCM1 PMP22 PPP2R5D PRR15L PTPRK RBM6 RFX5 SH3BP5 SMNDC1 TCERG1 TMEM242 TNIP1 TXNL4B URI1 USP14
